Gene set: Adenine_HepG2/C3A
Species: Homo sapiens
Database: Harmonizome dataset Tahoe Therapeutics Tahoe 100M Perturbation Atlas
Description: Adenine perturbation in HepG2/C3A cell line (Tahoe Therapeutics)
Set type: drug perturbation
Association: gene-drug perturbation associations by differential expression of gene following drug perturbation
Measurement: gene expression by RNA-seq

Increased expression (100):
IGF2, AKAP12, SAMD4A, FN1, ATXN1, SPTBN1, ASPH, EHBP1, MAML2, FMNL2, FRMD5, SLC38A2, PEG3, NPAS2, GBE1, DCBLD2, RERE, DST, PLCB1, RNF213, HIVEP2, GMDS, PLOD2, HSPA5, TRIO,
PTTG1IP, MBNL2, AGAP1, LRMDA, INTS6, RUNX1, PLIN2, ATP10A, OSBPL10, TNS1, SORL1, TBC1D8, PDLIM5, EXT1, ASAP2, CRIM1, DSPP, CP, GK, H1-0, DOCK4, FAT1, AHNAK, SPSB1, ZHX2,
CHST15, SMAD3, ERO1A, MSI2, FAM107B, HOOK2, MAGI2, KIAA1217, LPP, IGF1R, HDAC4, PTPRN2, ROBO1, GPC6, AFF1, SESTD1, NHSL1, UBR4, GRB10, ABTB2, PRKCA, PLEC, DISC1, IGFBP3, AGO2,
P4HB, ARHGAP21, FARP1, SEPTIN9, ENO1, PITPNC1, SNTB1, SBF2, SUPT3H, RAD51B, MCL1, HPCAL1, CMIP, NEDD9, ARIH1, RASGRF2, FNDC3B, BNIP3L, EPAS1, FLNB, STK17A, ATP1A4, DNAH17, PLXDC2, SLC2A1

Decreased expression (100):
- SERPINA1 (serpin family A member 1)
- APOB (apolipoprotein B)
- SERPINE1 (serpin family E member 1)
- MT2A (metallothionein 2A)
- C3 (complement C3)
- RPS12 (ribosomal protein S12)
- RPS6 (ribosomal protein S6)
- RPL11 (ribosomal protein L11)
- IGFBP1 (insulin like growth factor binding protein 1)
- RPL37A (ribosomal protein L37a)
- TIMP1 (TIMP metallopeptidase inhibitor 1)
- RBM39 (RNA binding motif protein 39)
- TRIM26 (tripartite motif containing 26)
- HSP90AB1 (heat shock protein 90 alpha family class B member 1)
- RPS8 (ribosomal protein S8)
- ITGA2 (integrin subunit alpha 2)
- GAPDH (glyceraldehyde-3-phosphate dehydrogenase)
- RPL26 (ribosomal protein L26)
- TPT1 (tumor protein, translationally-controlled 1)
- RPL9 (ribosomal protein L9)
- RPS3 (ribosomal protein S3)
- GPC3 (glypican 3)
- RPL31 (ribosomal protein L31)
- MRTFA (myocardin related transcription factor A)
- CFB (complement factor B)
- CCL20 (C-C motif chemokine ligand 20)
- CPE (carboxypeptidase E)
- NAP1L1 (nucleosome assembly protein 1 like 1)
- ITGAV (integrin subunit alpha V)
- RPS13 (ribosomal protein S13)
- RPS19 (ribosomal protein S19)
- PTMA (prothymosin alpha)
- RPS2 (ribosomal protein S2)
- A2M (alpha-2-macroglobulin)
- TF (transferrin)
- DHRS2 (dehydrogenase/reductase 2)
- RPS17 (ribosomal protein S17)
- RPL7 (ribosomal protein L7)
- RBM25 (RNA binding motif protein 25)
- RPL10A (ribosomal protein L10a)
- NPM1 (nucleophosmin 1)
- RPL5 (ribosomal protein L5)
- GOLGA4 (golgin A4)
- RPLP2 (ribosomal protein lateral stalk subunit P2)
- JMJD1C (jumonji domain containing 1C)
- PRRC2C (proline rich coiled-coil 2C)
- RPL17-C18orf32 (RPL17-C18orf32 readthrough)
- RPS21 (ribosomal protein S21)
- RPL23 (ribosomal protein L23)
- RPS24 (ribosomal protein S24)
- EIF5B (eukaryotic translation initiation factor 5B)
- RRBP1 (ribosome binding protein 1)
- TNFAIP3 (TNF alpha induced protein 3)
- MDM2 (MDM2 proto-oncogene)
- FBF1 (Fas binding factor 1)
- HSPD1 (heat shock protein family D (Hsp60) member 1)
- RPL34 (ribosomal protein L34)
- RPS27A (ribosomal protein S27a)
- PABPC1 (poly(A) binding protein cytoplasmic 1)
- RPL36 (ribosomal protein L36)
- HIF1A (hypoxia inducible factor 1 subunit alpha)
- SLC6A14 (solute carrier family 6 member 14)
- MED13L (mediator complex subunit 13L)
- KTN1 (kinectin 1)
- ACTR3 (actin related protein 3)
- LUC7L3 (LUC7 like 3 pre-mRNA splicing factor)
- PRPF40A (pre-mRNA processing factor 40A)
- LRRTM4 (leucine rich repeat transmembrane neuronal 4)
- IFNGR1 (interferon gamma receptor 1)
- CALM2 (calmodulin 2)
- NACA (nascent polypeptide associated complex subunit alpha)
- UBXN4 (UBX domain protein 4)
- ABCA5 (ATP binding cassette subfamily A member 5)
- RPS25 (ribosomal protein S25)
- SET (SET nuclear proto-oncogene)
- RPL30 (ribosomal protein L30)
- ITGB1 (integrin subunit beta 1)
- H3-3B (H3.3 histone B)
- AMBP (alpha-1-microglobulin/bikunin precursor)
- SDC4 (syndecan 4)
- RPLP1 (ribosomal protein lateral stalk subunit P1)
- JAK1 (Janus kinase 1)
- BCLAF1 (BCL2 associated transcription factor 1)
- RPL38 (ribosomal protein L38)
- ISG15 (ISG15 ubiquitin like modifier)
- TM9SF3 (transmembrane 9 superfamily member 3)
- FTL (ferritin light chain)
- PAPOLA (poly(A) polymerase alpha)
- RPL19 (ribosomal protein L19)
- RACK1 (receptor for activated C kinase 1)
- B2M (beta-2-microglobulin)
- SERPINA3 (serpin family A member 3)
- RPS5 (ribosomal protein S5)
- CTNNB1 (catenin beta 1)
- TMSB10 (thymosin beta 10)
- IFI6 (interferon alpha inducible protein 6)
- DDIT4 (DNA damage inducible transcript 4)
- PNISR (PNN interacting serine and arginine rich protein)
- LCN2 (lipocalin 2)
- WDR43 (WD repeat domain 43)
